CP 94253
Homo sapiens, Enrichr library Proteomics Drug Atlas 2023

Set type: proteins whose abundance changes after treatment with a compound
Resource: https://www.nature.com/articles/s41587-022-01539-0

Up-regulated or higher (145):
TNFRSF6B, BOLA1, ZKSCAN3, RNASEH2C, RETREG1, KLHDC2, AXIN2, FKBP1A, CALB2, CILP2, REV1, FBXL8, BSDC1, ANAPC11, PDCD7, MID1IP1, FGFR1OP2, CGNL1, CD99, ELK4, ABLIM3, NAA38, TSPAN3, DNAJC24, KCNAB2,
LSM3, ARL2BP, DST, MKX, ATP5F1D, TXN2, ANKRD36C, CALM2, UBQLN2, EPB41L4B, AKT1S1, NQO2, ULBP3, CYB5B, CDKN1C, PEMT, CSTF2, ARMC7, CCDC15, NFU1, SEMA3B, HYLS1, MPV17L2, SLF1, PPP1R15B,
B4GAT1, SESN1, MCFD2, BAG4, HIKESHI, CNTRL, VPS37A, MYO9A, GM2A, TANC2, UBE2R2, NUCB1, CTDSP1, PNPO, CENPO, FANCC, SLF2, IFT22, HAUS4, NEK2, DNLZ, SIPA1L2, NCOA1, EGFL7, SPC24,
TIMM8A, ISCA2, DHFR, ZNF428, CCDC90B, ATG3, SUMF2, HEMK2, FAM20C, NEMP2, LSM11, TTLL4, PARP12, CARD10, SYNE4, NUP62, TCOF1, CNPY2, GPRC5B, IGFBP2, TTC38, CDC34, DCTN2, VAV1, CLTA,
CDPF1, COMMD9, OSER1, NEIL3, CHRAC1, GINS4, PIH1D1, TTC19, RBKS, SYAP1, REX1BD, NDUFAB1, CCDC167, TOM1L2, TRIM62, LYPD3, NDUFS8, FGFRL1, CEMIP, F8, B2M, HINT3, ZNF646, PRRG1, CD320,
MDM4, ETAA1, FDX1, MDK, CCDC77, POLR2I, CASKIN1, CSTF2T, GEN1, WHR1, CHCHD4, TNFRSF21, FITM2, STARD5, DIABLO, RNPEPL1, PRSS8, HAS3, MYH7B, GPATCH11

Down-regulated or lower (145):
- UBE2E1 (ubiquitin conjugating enzyme E2 E1)
- CEP68 (centrosomal protein 68)
- TREX1 (three prime repair exonuclease 1)
- DXO (decapping exoribonuclease)
- TSTD1 (thiosulfate sulfurtransferase like domain containing 1)
- FBXL20 (F-box and leucine rich repeat protein 20)
- MED28 (mediator complex subunit 28)
- MREG (melanoregulin)
- EWSR1 (EWS RNA binding protein 1)
- DNAH12 (dynein axonemal heavy chain 12)
- MRPL30 (mitochondrial ribosomal protein L30)
- MR1 (major histocompatibility complex, class I-related)
- MRPL20 (mitochondrial ribosomal protein L20)
- IQCE (IQ motif containing E)
- PIP4P2 (phosphatidylinositol-4,5-bisphosphate 4-phosphatase 2)
- ANK2 (ankyrin 2)
- LIME1 (Lck interacting transmembrane adaptor 1)
- ZFYVE1 (zinc finger FYVE-type containing 1)
- ATP7A (ATPase copper transporting alpha)
- ELOVL1 (ELOVL fatty acid elongase 1)
- HAL (histidine ammonia-lyase)
- ZNF335 (zinc finger protein 335)
- TMPO (thymopoietin)
- HCFC2 (host cell factor C2)
- GAB1 (GRB2 associated binding protein 1)
- FAM241B (family with sequence similarity 241 member B)
- SLC43A3 (solute carrier family 43 member 3)
- CCND3 (cyclin D3)
- HMGCR (3-hydroxy-3-methylglutaryl-CoA reductase)
- VAMP8 (vesicle associated membrane protein 8)
- JAK3 (Janus kinase 3)
- KCTD6 (potassium channel tetramerization domain containing 6)
- CORO2B (coronin 2B)
- PCNX1 (pecanex 1)
- ZNF696 (zinc finger protein 696)
- F13A1 (coagulation factor XIII A chain)
- TRIP12 (thyroid hormone receptor interactor 12)
- OSGIN2 (oxidative stress induced growth inhibitor family member 2)
- SLC39A8 (solute carrier family 39 member 8)
- NEDD4 (NEDD4 E3 ubiquitin protein ligase)
- TMEM106B (transmembrane protein 106B)
- MYC (MYC proto-oncogene, bHLH transcription factor)
- SIAH1 (siah E3 ubiquitin protein ligase 1)
- MYZAP (myocardial zonula adherens protein)
- VAPA (VAMP associated protein A)
- LRRC7 (leucine rich repeat containing 7)
- FEZ2 (fasciculation and elongation protein zeta 2)
- AKR1C2 (aldo-keto reductase family 1 member C2)
- RNF166 (ring finger protein 166)
- RASSF2 (Ras association domain family member 2)
- PEX13 (peroxisomal biogenesis factor 13)
- SLC17A5 (solute carrier family 17 member 5)
- PIM1 (Pim-1 proto-oncogene, serine/threonine kinase)
- CCNB2 (cyclin B2)
- CABLES1 (Cdk5 and Abl enzyme substrate 1)
- NR1H2 (nuclear receptor subfamily 1 group H member 2)
- TMEM179B (transmembrane protein 179B)
- TIMM10 (translocase of inner mitochondrial membrane 10)
- PRKD1 (protein kinase D1)
- WSB1 (WD repeat and SOCS box containing 1)
- NAT9 (N-acetyltransferase 9)
- SUMO2 (small ubiquitin like modifier 2)
- PSEN2 (presenilin 2)
- YIPF1 (Yip1 domain family member 1)
- HMCN1 (hemicentin 1)
- BMPR1B (bone morphogenetic protein receptor type 1B)
- UQCRQ (ubiquinol-cytochrome c reductase complex III subunit VII)
- PCBD1 (pterin-4 alpha-carbinolamine dehydratase 1)
- KLF13 (KLF transcription factor 13)
- MIPOL1 (mirror-image polydactyly 1)
- ASAH1 (N-acylsphingosine amidohydrolase 1)
- RABAC1 (Rab acceptor 1)
- FN1 (fibronectin 1)
- CDKN1A (cyclin dependent kinase inhibitor 1A)
- AZGP1 (alpha-2-glycoprotein 1, zinc-binding)
- FCHO1 (FCH and mu domain containing endocytic adaptor 1)
- MKRN1 (makorin ring finger protein 1)
- ANXA6 (annexin A6)
- SNX13 (sorting nexin 13)
- TMCC1 (transmembrane and coiled-coil domain family 1)
- RUBCN (rubicon autophagy regulator)
- FGB (fibrinogen beta chain)
- ZFP90 (ZFP90 zinc finger protein)
- ATG14 (autophagy related 14)
- CYP1A1 (cytochrome P450 family 1 subfamily A member 1)
- EPHA5 (EPH receptor A5)
- EPB41L1 (erythrocyte membrane protein band 4.1 like 1)
- RAB6D (RAB6D, member RAS oncogene family)
- ITPRIP (inositol 1,4,5-trisphosphate receptor interacting protein)
- PIP (prolactin induced protein)
- GLI4 (GLI family zinc finger 4)
- CREG1 (cellular repressor of E1A stimulated genes 1)
- ZNF600 (zinc finger protein 600)
- RGP1 (RGP1 partner of RAB6A GEF complex)
- CHTF8 (chromosome transmission fidelity factor 8)
- SVIP (small VCP interacting protein)
- YIF1A (Yip1 interacting factor homolog A, membrane trafficking protein)
- TGFBR3 (transforming growth factor beta receptor 3)
- TMEM184A (transmembrane protein 184A)
- PGS1 (phosphatidylglycerophosphate synthase 1)
- ENDOV (endonuclease V)
- MRPS14 (mitochondrial ribosomal protein S14)
- RFNG (RFNG O-fucosylpeptide 3-beta-N-acetylglucosaminyltransferase)
- ATF6B (activating transcription factor 6 beta)
- GLRX (glutaredoxin)
- TRIB3 (tribbles pseudokinase 3)
- IFITM3 (interferon induced transmembrane protein 3)
- DISP2 (dispatched RND transporter family member 2)
- UBE2G2 (ubiquitin conjugating enzyme E2 G2)
- EML3 (EMAP like 3)
- ACTBL2 (actin beta like 2)
- UGCG (UDP-glucose ceramide glucosyltransferase)
- TMCO1 (transmembrane and coiled-coil domains 1)
- TMPPE (transmembrane protein with metallophosphoesterase domain)
- IER5L (immediate early response 5 like)
- DYRK2 (dual specificity tyrosine phosphorylation regulated kinase 2)
- IFIH1 (interferon induced with helicase C domain 1)
- NOL12 (nucleolar protein 12)
- MSANTD4 (Myb/SANT DNA binding domain containing 4 with coiled-coils)
- DPF1 (double PHD fingers 1)
- TBC1D25 (TBC1 domain family member 25)
- AMDHD1 (amidohydrolase domain containing 1)
- MTRF1 (mitochondrial translation release factor 1)
- OGFRL1 (opioid growth factor receptor like 1)
- KDM6A (lysine demethylase 6A)
- RAB26 (RAB26, member RAS oncogene family)
- F10 (coagulation factor X)
- SERPINB8 (serpin family B member 8)
- EID2 (EP300 interacting inhibitor of differentiation 2)
- PDE6D (phosphodiesterase 6D)
- AGPAT4 (1-acylglycerol-3-phosphate O-acyltransferase 4)
- IGSF8 (immunoglobulin superfamily member 8)
- TECPR1 (tectonin beta-propeller repeat containing 1)
- KCTD13 (potassium channel tetramerization domain containing 13)
- PPT1 (palmitoyl-protein thioesterase 1)
- RILPL2 (Rab interacting lysosomal protein like 2)
- VHL (von Hippel-Lindau tumor suppressor)
- SYNE3 (spectrin repeat containing nuclear envelope family member 3)
- NR1D2 (nuclear receptor subfamily 1 group D member 2)
- DCLRE1B (DNA cross-link repair 1B)
- TMEM11 (transmembrane protein 11)
- ZNF581 (zinc finger protein 581)
- ELK3 (ETS transcription factor ELK3)
- TMC4 (transmembrane channel like 4)
- ERBB4 (erb-b2 receptor tyrosine kinase 4)
